CPC014 PC3 24H-b4313-10.0
Homo sapiens, Enrichr library LINCS L1000 Chem Pert

Set type: genes differentially expressed after treatment with a drug or compound
Resource: https://clue.io/

Up-regulated or higher (82):
- NCR3 (natural cytotoxicity triggering receptor 3)
- JPT2 (Jupiter microtubule associated homolog 2)
- DSG2 (desmoglein 2)
- MPIG6B (megakaryocyte and platelet inhibitory receptor G6b)
- ADH5 (alcohol dehydrogenase 5 (class III), chi polypeptide)
- FOXJ2 (forkhead box J2)
- CNTN1 (contactin 1)
- FBXL12 (F-box and leucine rich repeat protein 12)
- PBX1 (PBX homeobox 1)
- NABP1 (nucleic acid binding protein 1)
- ERBB3 (erb-b2 receptor tyrosine kinase 3)
- MACROH2A1 (macroH2A.1 histone)
- RHOV (ras homolog family member V)
- SMC1A (structural maintenance of chromosomes 1A)
- CCL25 (C-C motif chemokine ligand 25)
- TBC1D1 (TBC1 domain family member 1)
- BAP1 (BRCA1 associated deubiquitinase 1)
- WSB2 (WD repeat and SOCS box containing 2)
- SPACA9 (sperm acrosome associated 9)
- AK2 (adenylate kinase 2)
- MELK (maternal embryonic leucine zipper kinase)
- ECEL1 (endothelin converting enzyme like 1)
- AASS (aminoadipate-semialdehyde synthase)
- SOX11 (SRY-box transcription factor 11)
- ASIC2 (acid sensing ion channel subunit 2)
- CCND1 (cyclin D1)
- SPR (sepiapterin reductase)
- ZNF586 (zinc finger protein 586)
- PPIL2 (peptidylprolyl isomerase like 2)
- CDK10 (cyclin dependent kinase 10)
- EDEM3 (ER degradation enhancing alpha-mannosidase like protein 3)
- NBR1 (NBR1 autophagy cargo receptor)
- ESR1 (estrogen receptor 1)
- GABRB3 (gamma-aminobutyric acid type A receptor subunit beta3)
- UBE2C (ubiquitin conjugating enzyme E2 C)
- IGHM (immunoglobulin heavy constant mu)
- ZC3H7B (zinc finger CCCH-type containing 7B)
- COPZ2 (coat protein complex I subunit zeta 2)
- PTK2B (protein tyrosine kinase 2 beta)
- CDKN2A (cyclin dependent kinase inhibitor 2A)
- HSP90B1 (heat shock protein 90 beta family member 1)
- GAPDH (glyceraldehyde-3-phosphate dehydrogenase)
- GULP1 (GULP PTB domain containing engulfment adaptor 1)
- TSPOAP1 (TSPO associated protein 1)
- DSN1 (DSN1 component of MIS12 kinetochore complex)
- HEBP1 (heme binding protein 1)
- MAP1A (microtubule associated protein 1A)
- CYP3A43 (cytochrome P450 family 3 subfamily A member 43)
- EDA (ectodysplasin A)
- KCNJ1 (potassium inwardly rectifying channel subfamily J member 1)
- RFPL2 (ret finger protein like 2)
- NREP (neuronal regeneration related protein)
- HAUS5 (HAUS augmin like complex subunit 5)
- DYNC1LI1 (dynein cytoplasmic 1 light intermediate chain 1)
- WNT7A (Wnt family member 7A)
- CASP10 (caspase 10)
- BSPRY (B-box and SPRY domain containing)
- BTD (biotinidase)
- PMEPA1 (prostate transmembrane protein, androgen induced 1)
- ANKRA2 (ankyrin repeat family A member 2)
- GRM1 (glutamate metabotropic receptor 1)
- CEP57 (centrosomal protein 57)
- BRS3 (bombesin receptor subtype 3)
- CCR9 (C-C motif chemokine receptor 9)
- DICER1 (dicer 1, ribonuclease III)
- PKP3 (plakophilin 3)
- C5 (complement C5)
- ECM1 (extracellular matrix protein 1)
- HLTF (helicase like transcription factor)
- CHI3L1 (chitinase 3 like 1)
- RC3H2 (ring finger and CCCH-type domains 2)
- UBQLN2 (ubiquilin 2)
- FOSL2 (FOS like 2, AP-1 transcription factor subunit)
- LOXL1 (lysyl oxidase like 1)
- CYP2R1 (cytochrome P450 family 2 subfamily R member 1)
- FNBP1 (formin binding protein 1)
- CA5BP1 (carbonic anhydrase 5B pseudogene 1)
- MAP2K2 (mitogen-activated protein kinase kinase 2)
- RNF167 (ring finger protein 167)
- APOE (apolipoprotein E)
- MEIS3P1 (Meis homeobox 3 pseudogene 1)
- LAP3 (leucine aminopeptidase 3)

Down-regulated or lower (40):
PPIA OXCT1 PSME2 GPR161 TACC2 RUVBL1 TRIM2 CHL1 LINC01565 NAV2 L1CAM PTK2 ZSCAN2 GPD2 TIMM17B EIF1 FERMT2 NUP133 CHRNA5 CAPNS1 ELAVL1 CTSE DMP1 WSB1 ACO2
AURKA ANAPC5 ASB1 STAT5B RPN1 DUSP3 AFF1 SOS2 EIF4EBP1 GZMK CCDC33 PPFIBP2 ABHD5 GALR3 MAGOHB
